Set: GSE201309 1 V 3 MATRINE HUMAN
Species: Homo sapiens
Database: Enrichr library RummaGEO DrugPerturbations 2025
Study: GSE201309
Set type: genes differentially expressed after treatment with a drug or compound
Resource: https://rummageo.com/

Up-regulated or higher (745):
STXBP2 ATG2A AMFR GPAT3 LEPROT NAB2 LAPTM5 ITGA5 ESYT1 ANXA5 SAMD4A RGL2 PPP1R18 TAOK2 NCAPG EIF2AK3 CTSD MARCHF3 SH3BP2 WDR97 C21orf58 PPP2R5B SRGAP2 MXD4 PTPN7
MOSPD2 PTPRH WHR1 MAPKAPK2 IDUA NAPSA MRNIP YWHAZ SERPINB1 DNASE2 NEIL1 C11orf96 RHOH KRTAP5-1 RTN3 QSOX1 MXD1 SLC39A13 MAP3K10 GRN EGFL7 LIMA1 CCPG1 SH3BP5 OSER1
TPM4 CCDC136 MTHFR IL10RA KLHL22 PHLDA1 CD99L2 ICAM1 ZNF672 CEBPG NNMT TNXB RRAGC INPP5K FERMT3 CYB561D1 JUN MAPK13 SKAP2 SOAT2 VASP CYB561 SQLE PTTG1IP LASP1
ACD TBC1D17 CHAC1 SLC3A2 CASP9 PLEKHM2 STEAP1B RENBP ENO2 STAT6 NPHS1 ARAP1 CTNS VIM H1-2 SKA1 RNASEH2A MIB2 FTL ZFP36 CASS4 KLF10 KIF21B FRMD8 MVD
KCTD21 TOX4 SCG3 FUT1 SDC3 NDST2 MIMS2 DNAJB5 TXLNA ATP6V1D OR2AT4 DDIT4 AP3D1 NR1H4 CD53 NES MAP7D1 SLC38A1 TRPV2 CTSB MINK1 CALU DDAH2 LPIN1 MACO1
DCTN2 CDC42EP4 CREM PIGV APOC1 MC1R ELOVL6 DUSP3 MICALL1 SERPINB9 PRKCSH ORAI3 DUSP10 OCEL1 TNFRSF12A FXYD5 COL26A1 HEMK1 CARS1 GLMP GOLGA2 TRAPPC14 LPCAT1 STX2 MICU1
ATG13 P2RX6 KCTD13 HSPA6 PRDX5 AAK1 GPR137 CTTN ZNF76 WDR45 ALDH1A2 PNPLA8 PPP1R15A EGR1 RABAC1 CNOT10 TRIOBP BBC3 MROH6 ID1 ASAH1 STAT3 ARHGAP25 ZBTB40 CARD11
SLC66A1 CXCL8 ERCC1 NHSL3 LBHD1 ADGRE5 PRKCA SHC2 RXRB RHOC CD52 H2BC12 PLD3 CLDN14 ZER1 GPANK1 CUL7 SERTAD1 RBCK1 DAPK1 SH3BGRL3 YIPF3 ARPC1B KLHL24 CYTH2
CLCN6 FAM177A1 WDTC1 SLC41A2 INSIG1 SND1 C4A ICAM5 DMPK RAPGEF2 ZDHHC12 SGPL1 ARSA COPA RAB32 ARG2 TNNI3 TTC39A PAQR6 AP5Z1 NRBP1 CAPZB APOE CDC42SE1 SUSD1
BTBD2 SPRY4 LAPTM4B LZTS3 CDPF1 P4HTM TAC3 COPG1 KEL KIF13B CEMIP2 CX3CR1 RALA MZF1 PNMA1 C6orf89 TRIB3 PMM1 HLA-E ACE MAPK8IP1 RIOK3 SERPINI1 TIMP1 MFGE8
AP2M1 LMNA CFLAR EVA1B DNHD1 SCAF1 QPRT NOSTRIN ATP6V1C1 MVK WDR1 PPARD HMGCL PLIN3 LPAR5 MGAT4B JMJD6 JUND BTG2 GSN COMMD7 TMEM127 OSTF1 TUBB3 ZBTB38
EIF1 NR4A1 GPSM1 SARAF LMBR1 UBE2H CADM2 SOCS2 SLC7A8 NPC1 RAB11FIP1 QRICH2 SORCS1 SFTPA2 ARRB1 TEP1 ASNS KIFC3 PXDN TNFRSF10B TGM7 MFSD11 LRP10 GUSB ARMCX3
SREBF2 TMEM158 WBP2 PLAUR MMP14 MMP24OS ANXA1 SORT1 BCL11B NIBAN1 C19orf81 STARD4 KDM3A EPAS1 ATP2A3 TUBB2A LDLR ANKRD35 SDSL EEF1A1 USP32 CCDC70 TMEM80 ACVR1B IL16
C14orf119 NUCB1 FN1 CLIP2 BSDC1 DHCR7 H3C7 PLD2 VWA5A SPMIP1 PI4KB TBC1D20 OS9 MCL1 DUSP12 PEA15 ZBTB17 RNF215 MCAM LGALS3 CREG1 RAMP1 RTN4 NCOA4 ZNF513
PYGB SNAP23 SCD GDF15 GSKIP WDR13 HAGH TMC8 SLC9D1 HCLS1 SLC25A23 LRP12 ABCB1 PHACTR1 SNAP29 PTK2B ECM1 FCGR2A TFE3 PMAIP1 COPB1 LGALS9C CCNY ABHD4 BMF
PINK1 HDAC5 ABCB8 H2BC4 TOLLIP LAMB3 SQSTM1 ETV5 MRAP2 GNL1 ANXA2 S100A13 RASSF3 IDS MYO1D PLIN2 PFKFB4 PDLIM7 SELPLG PAEP SPDYC H2AC11 ARID3A F2RL2 ZSWIM8
TOR4A C2CD2L FAM53C SEC24D CLTA TTLL3 SLC35E2B RNF19B GTPBP2 NPC2 CCDC92 CD68 GARRE1 STRIP2 IDI1 HPN CD276 SESN2 IER5 HPCAL1 TAMALIN KIF3C ADAM9 CCDC88B DUSP8
TUBA1A MICAL2 OSGIN1 FGGY VAT1 CLN8 RNF103 HEXB VCL CTNNBIP1 H4C15 SMPD1 SLC1A4 ALDOC YIF1B H2AC4 ATF7IP2 PTPRN TBC1D7 GP6 ADAM10 AMPD3 CTSL FLCN GRAP2
CTNNA1 GUCA1B CFH TRAK2 PLK3 MAFF GADD45A LCP2 HSF4 MLLT11 ZNF266 ACSS2 DVL2 CCRL2 CYP51A1 CHFR HERPUD1 STX5 NT5DC4 SDCBP ACSL4 CD63 P4HA1 LITAF HSDL1
SUMF2 HHEX ZNF84 NBR1 KRT8 RGS18 CDIPT ID3 TRIB1 SNX33 ERV3-1 P4HB SACK1A SLC41A3 MNMIP1 SLC38A8 ACRBP RAB5B PLP2 SRGAP2C MCFD2 DOK3 HBP1 TLNRD1 MTMR14
PEAR1 RNF145 ANKRD10 TAFA2 NBEAL2 KDELR3 MSRB1 KLF6 CFAP161 DSCAM VPS9D1 CD59 THBS3 KRT19 SGK1 SLC25A25 GMPPA PHF21A ABCA1 LGALS1 BCL6 H2BC11 CISH IL2RG TRIM5
RAB13 CTSA TMSB10 PHTF1 PLXNA3 FAM50A MBOAT7 KMT5C SURF4 WSB2 LTBP4 VRK3 ZFAND3 FDPS MAN1A1 FADS2 LIPH CYB561A3 DSTN OLIG2 SCARB2 ITGB5 TMEM263 DOK7 ASIC3
NTRK1 YPEL5 SIRT7 STK40 SEMA7A BHLHE40 IER2 METTL25B ACSL1 KCNH8 NCR3 SLC1A5 CLCN7 UBE2B STAG3 SUPT7L ORAI2 DDIT3 EXOC3L2 TMC6 ATP6V1B2 DCHS2 KHNYN HMGCR EHD2
IFI16 SMAD7 CPE SERPINB6 EFHD2 LTK HPS1 TOM1 SPI1 TTC7A ARFGAP1 MSMO1 PI4K2A VPS16 OGA ZNF117 MAN2B2 CLCN3 DAB2 SEC14L1 FAM234A TJP2 TMBIM1 AHNAK LRRC4B
KRABD3 PGM3 CREB3L4 STARD8 AGPAT4 CAP1 DNM2 H2BC21 COL7A1 SEL1L3 ISG20 SP6 TMEM273 MYMX WDR26 UBL4A ZMYND15 KCP ITPKA FTH1 SEC61A1 TPT1 SPATA2L ATF5 TBC1D25
SMIM29 USP20 SCIN CAPN2 GSDMB LLGL1 DNASE1L1 VEGFA ASIC4 ADGRD1 OBSCN SGSM3 SIDT2 SEPTIN6 TMEM129 C17orf114 GLI4 ETV1 BNIP3L DUSP13A CSTB RHEBL1 ACSM3 PKM PHF1
NLRP4 CD69 UAP1L1 TFPI IER3 LNX1 ACTR1B P2RX1 PYGO2 PAIP2 PDLIM4 KDELR1 ATG9A SLC2A3 GDI1 CORO1C OXLD1 HELZ2 NQO1 UBALD2 FBXW4 HMGCS1 ABI2 MCEMP1 CDCP1
S100A11 MAP3K3 ACTG1 FRRS1 RSRP1 DHCR24 RAP1GAP TMEM63B TAX1BP3 MAP1LC3B WARS1 RALB SUN2 PPP2R5C SLC38A2 ADAMTS14 MTURN ZNF697 PBXIP1 CLIC1 RAB9A CSRNP1 NAGLU WDR37 PHGDH
LGALS8 TUBB6 H3-7 ALAS2 AMHR2 KRT18 SLC6A6 ATF3 MAN2C1 FDFT1 PLEKHO1 MAPK8IP3 RAC2 ARID3B DUSP5 UBC MMAB ABHD12 SLCO2B1 ATP6AP1 GABARAPL1 BEX2 DHRS2 B3GALT5 ACAP3
IQSEC2 STAT2 TKFC SPTAN1 ILK IL6R TP53BP1 STX3 ATP6V0D1 MYRF CFAP251 PHTF2 NEK9 CST3 HEPH TP53INP2 ZYX GABARAP CELF2 RIC8A

Down-regulated or lower (614):
AARSD1, AATF, ABCB10, ABCE1, ABCF1, ACAD9, ACSS1, ADAM15, ADAT2, ADD2, ADISSP, ADSL, AEN, AFMID, AGK, AGPAT5, AHSA1, AIFM2, AK4, AK8, AKAP1, ALDH18A1, ALDH1B1, ALG3, ALKBH2,
AMMECR1, ANAPC1, ANP32A, ANP32E, ANTKMT, ARFRP1, ARHGAP22, ARMC6, ARTN, ASF1A, ATAD3A, ATAD3B, ATP6V0E2, ATP7B, ATPAF1, B4GALNT4, B4GALT2, BAG2, BCL2L11, BCL6B, BCL7A, BCLAF1, BEND3, BIVM, BLMH,
BMS1, BOP1, BRD9, BRI3BP, C1QBP, C8orf33, CA1, CAMKK2, CAPN15, CAPRIN1, CAVIN2, CBX2, CCAR2, CCDC160, CCDC43, CCDC59, CCDC86, CCNA2, CCT2, CCT5, CCT8, CD163L1, CDC20, CDC25A, CDC27,
CDCA4, CDCA7, CDK5R1, CEBPZ, CENPV, CEP57L1, CHAF1A, CHMP6, CHORDC1, CHST2, CITED2, CKB, CLUH, COA7, COL18A1, COMTD1, COPS2, COQ7, COQ8A, COX11, CPNE7, CPSF6, CPT1A, CSDE1, CSE1L,
CSK, CTCF, CTPS1, CUL4A, DBN1, DCTN1, DCTPP1, DDX1, DDX18, DDX24, DDX52, DDX54, DDX56, DEK, DHFR, DHODH, DHX30, DHX33, DHX37, DHX38, DHX9, DKC1, DLAT, DLGAP5, DNA2,
DNAJA1, DNAJA2, DNAJC2, DNAJC5, DNTTIP2, DOHH, DPH2, DTD1, DUS3L, E2F4, EARS2, EDC3, EIF1AX, EIF2B3, EIF3B, EIF3C, EIF4G2, EIF5, EIF5B, ELAC2, ELAVL1, ELOA, ENGASE, EPB42, EPCAM,
EPOP, ERCC2, ERCC6L2, ERGIC1, ERMAP, ESPN, EWSR1, EXOSC2, EXOSC4, FANCF, FARSA, FARSB, FASTKD2, FASTKD3, FBRSL1, FBXL19, FBXO45, FBXO5, FGF13, FJX1, FKBP4, FKBP5, FOXO3B, FSAF1, FTSJ3,
FUBP3, FXN, G3BP1, GALNT2, GALP, GART, GCDH, GCLC, GDAP1, GEMIN4, GEMIN5, GFM1, GLYAT, GNB4, GNL3, GOT2, GPATCH4, GPR63, GRWD1, GSPT1, GTF2H3, GTF3C4, GTPBP3, GTPBP4, HACD3,
HBA2, HBS1L, HDAC2, HEMGN, HMBS, HMMR, HNRNPA0, HNRNPAB, HNRNPD, HNRNPH1, HNRNPH3, HNRNPM, HNRNPU, HOOK2, HSD3B7, HSP90AA1, HSP90AB1, HSPA1A, HSPA1B, HSPA4, HSPA4L, HSPD1, HSPH1, IARS2, ICE2,
IDH3A, IFRD2, IL15RA, ILF3, INAFM2, INF2, INTS10, IPO11, IPO4, IPO5, ISOC2, ISY1-RAB43, IVNS1ABP, JAG2, JRK, KATNB1, KCNH2, KCNK13, KCTD15, KCTD5, KDF1, KDM1A, KDM2B, KIF1C, KLF16,
KNOP1, KNSTRN, KPNB1, KTI12, LARGE2, LARS2, LAS1L, LDB2, LIN28B, LMNB1, LMNB2, LOC102724428, LRFN1, LRFN4, LRP5, LTV1, LYAR, MAEA, MAGEA3, MAIP1, MAK16, MAP3K4, MARS2, MATK, MBLAC2,
MCCC2, MCM10, MCM4, MCM5, MCM6, MCM7, MCPH1, MCRIP2, MCTP2, MEIOB, MEPCE, METAP2, METTL13, MMS19, MOGAT3, MPHOSPH10, MRGBP, MRM2, MRM3, MRPL12, MRPL16, MRPL19, MRPL3, MRPL30, MRPS22,
MRPS30, MRTO4, MSH6, MTA2, MTHFD1, MTHFD1L, MTREX, MTRR, MYBBP1A, MYC, NAA15, NAA50, NACC1, NAF1, NARS2, NAT10, NCBP1, NCOA3, NEFH, NEURL4, NGDN, NKAPD1, NKRF, NLE1, NLN,
NME3, NOB1, NOC2L, NOC3L, NOC4L, NOL10, NOL11, NOL6, NOL8, NOLC1, NOP14, NOP56, NOP58, NOPCHAP1, NOTUM, NPR2, NSUN2, NT5C3A, NTHL1, NTPCR, NUP153, NUP205, NUP54, OXNAD1, P2RY1,
PA2G4, PABPC4, PAICS, PARP1, PARP12, PARPBP, PCID2, PDCD11, PDCD2L, PDF, PEMT, PEX3, PEX5, PGAM5, PGRMC2, PHF10, PIK3R4, PIKFYVE, PKLR, PKN3, PKP3, PKP4, PLEKHG4, PM20D2, PNO1,
PNPT1, PODXL2, POFUT1, POLDIP2, POLE3, POLR1B, POLR1H, POLR3A, POLR3C, POLR3G, POLR3H, POLRMT, PPA1, PPAN-P2RY11, PPIP5K2, PPM1F, PPM1G, PPRC1, PRKAA1, PRKD3, PRPF19, PRPF40A, PRPS2, PRR3, PRSS21,
PRXL2B, PSMD11, PSMD12, PSME3, PTCD3, PTDSS1, PTMA, PUM3, PUS7, PWP2, PYDC1, QRSL1, RAD23B, RBM14-RBM4, RBMX, RBMXL1, RCAN2, RCC1, RCC1L, RCSD1, REPIN1, REXO4, RFC3, RFWD3, RHOXF2,
RIOX2, RNASEH1, RNF126, RNF138, RNF26, RPIA, RPL7L1, RPUSD1, RPUSD2, RRP15, RRP1B, RRP7A, RRP9, RRS1, RSL1D1, RUVBL1, RUVBL2, SAFB, SAPCD2, SCRIB, SDAD1, SEC14L3, SEPHS1, SEPTIN8, SERBP1,
SET, SETD3, SF3A3, SGTA, SIGMAR1, SIKE1, SLBP, SLC16A9, SLC18B1, SLC19A1, SLC25A10, SLC25A15, SLC25A21, SLC25A32, SLC25A37, SLC25A38, SLC29A1, SLC30A1, SLC35B4, SLC35F2, SLC38A5, SLC39A14, SLC39A4, SLC39A6, SLC40A1,
SLC4A7, SLC5A6, SLCO4A1, SMIM10, SMIM15, SMNDC1, SMOX, SMYD2, SNAPC4, SND1, SNRNP200, SOD2, SORD, SOX12, SOX18, SPACA7, SPPL2A, SPTA1, SRP72, SRPK1, SRRT, SRSF1, SRSF2, SSRP1, SSX2,
SSX2B, ST13, ST6GALNAC4, STARD7, STAT5A, STAT5B, STEAP3, STMN3, SUPT16H, SUPV3L1, SURF6, SYNCRIP, TACR1, TANGO6, TBL3, TCERG1, TCF15, TCF7L1, TCOF1, TCP1, TEAD4, TEX10, TFAP4, TFB2M, TFDP2,
TFIP11, TFR2, THAP11, THAP12, THEM4, TIMCC, TIMM13, TLCD4, TMED7, TMEM109, TMEM33, TMEM52, TMEM9, TMPO, TMX1, TMX2, TNFRSF8, TNPO2, TNS1, TOMM40, TOMM70, TONSL, TPD52L1, TRAP1, TRIB2,
TRMT61A, TRNT1, TSLIG3B, TSR1, TTC27, TTLL12, TTLL4, TWNK, TXLNG, U2SURP, UAP1, UBE2G1, UBTF, UCHL5, UHRF1, UNG, UQCC1, URB2, USP21, USP32, USP7, UTP14A, UTP15, UTP20, UTP25,
UTP6, UXT, VKORC1L1, WDR12, WDR18, WDR3, WDR36, WDR4, WDR43, WDR46, WDR74, WDR75, WDR77, WNT5B, XPO1, XPO5, XRCC5, YDJC, YWHAG, ZBTB6, ZC3H14, ZC3H15, ZC3HAV1L, ZFPM2, ZFTA,
ZMYM3, ZNF202, ZNF239, ZNF326, ZNF485, ZNF512B, ZNF574, ZNF598, ZNF629, ZNF639, ZNF74, ZNF777, ZNHIT6, ZPR1
